# MAP3K1 knockdown 96h A549

Organism: Homo sapiens
Source: Enrichr library L1000 Kinase and GPCR Perturbations
Set type: genes differentially expressed after knockdown, knockout, mutation or overexpression of the named gene
Resource: https://clue.io/

Up-regulated or higher (300):
ACADVL ACSBG1 ADAM18 ADAM3A ADORA1 ADRA1A ADRA2C AGPAT3 ALG13 ALOX15 ANKRD36BP2 ANKRD46 ANKS1B ANO3 ASGR1 ASMTL-AS1 ATXN2L AUH AVIL B3GALT1 BMP10 BTF3P11 C11ORF48 C14ORF56 C3orf36
CCDC121 CCT8L2 CD300A CDC73 CDH7 CDKN1A CEBPD CENPM CFAP43 CIB2 CLCNKB CMKLR2 CNOT4 CNOT9 CNTN5 CPLX2 CRYBA1 CTNNA2 CTNNA3 CYLC1 DCLK2 DDR1-DT DDX4 DDX56 DESI1
DHODH DLL3 DNAI4 DNAJC28 DRD1 DUSP21 EIF2S1 ELL ENTPD7 ERC2-IT1 EVI5 EXOC6B FAAP24 FAM182A FAM182B FBXO22 FBXO4 FLJ20712 FLT4 FOXD2 FOXD3 FPGT FRAS1 FSCN2 FUT5
GALK2 GAS8-AS1 GDAP1 GDF15 GHSR GLP1R GLP2R GNAT3 GNL1 GOLGA5 GOLGA6A GPALPP1 GPR135 GPR63 GPR88 GRIK1 GRIP1 GRK4 GRM7 H6PD HARS1 HERC2P3 HLA-B HNRNPA3P1 HOXD12
HS3ST3B1 HSPA9 HTR6 HYAL2 ICAM3 IFNA2 IFT54 IL12B IL12RB1 IL17A IL18RAP IMP4 INE1 INVS IPO5 IQCK ISG20L2 ITGB1 ITIH1 JPH3 KCNIP1 KCNK13 KCNV1 KCTD17 KDM4C
KIF24 KIR3DL3 KIRREL1 KLHL36 KNL1 KRT85 KRTAP4-7 LAMTOR5 LILRP2 LINC00588 LOC100134713 LOC100287483 LOC100507630 LOC1720 MAML3 MAP1A MAPKAPK5 MARCHF6 MASP1 MED12 MED8 MFAP1 MLNR MMP28 MPHOSPH6
MROH9 MRPS12 MRTO4 MSH4 MSL2 MST1L MTCL2 MTOR MYCNOS MYL4 MYO5A MYO7B NADSYN1 NCK1 NDST4 NLGN4Y NOL7 NPR3 NPY2R NR5A1 OCLM ONECUT1 OR2J2 OR2W1 OR51E2
OR7C1 OR7E19P ORC2 OTUD7B P2RY6 PARVB PATJ PCDH11X PCID2 PCYT1B PDE6A PDX1 PF4V1 PGAM1 PGM3 PHF10 PHF24 PHKA2 PKD2L2 PKLR PLA2G2E PLAA POLR2F POU3F2 POU4F2
PPEF1 PPIP5K1 PRKN PRMT8 PRO2012 PSAP PSG7 PTAFR PURG QPCT RANBP3 RASGRP2 RAVER2 RBM12 RBMXL2 REG1B RFXANK RIMS1 RNF17 RPA4 RPE65 RPL21 RPL23A RPL37 RPL41
RPL7A RPS15 RPS24 RREB1 SAA3P SAR1A SAT1 SBSPON SERPINA3 SLC24A1 SLC25A21 SLC2A11 SLC39A9 SLC7A10 SLC7A4 SLCO1C1 SMIM8 SNAPC4 SOCS7 SPACA1 SRC ST8SIA5 STAT1 STK3 STOML1
STRN3 STXBP5L TAS2R3 TAS2R7 TCFL5 TCP1 TDRD3 TEKT2 TEX12 THNSL1 TIGD6 TIMM44 TIPRL TLL2 TMEM8B TMOD2 TNIP3 TRMT44 TRPC5 TSKS TUBA8 TUT1 TXNIP U2AF1 UBE3C
UBR7 URB1 USP48 VPS35L VPS72 VSX1 WIZ WRAP73 XBP1 XYLB ZC3H3 ZNF234 ZNF254 ZNF355P ZNF467 ZNF471 ZNF492 ZNF518A ZNF573 ZNF639 ZNF646 ZNF770 ZNF80 ZNF839 ZXDB

Down-regulated or lower (300):
AACS, ABI2, ACBD4, ACKR5, ACP6, ACTN3, ADAM20, ADGRG1, AGBL5, AKAP1, AMIGO2, ANKRD26, ANKRD40, ANP32CP, AP2M1, APBB1, ARHGAP1, ARID4B, ATF2, ATP6V0A1, BAD, BAG5, BARD1, BASP1, BAZ2B,
BCO1, C11orf68, C1orf159, C1orf35, C6orf47, CASD1, CBLB, CCAR2, CCDC25, CCN2, CCPG1, CCSER2, CD36, CDK13, CEACAM4, CELA3A, CEMIP2, CEP85, CFAP74, CHCHD7, CHFR, CHRNA6, CHST10, CLTC, COL13A1,
COLEC11, COTL1, COX8A, CPNE7, CRBN, CREBBP, CRTC1, CRY2, CRYBA4, CSN3, CTIF, CUL4B, CXCR1, DDC, DEK, DENND2B, DHRS12, DIO2, DMTN, DMWD, DNA2, DNAJC13, DNM1, DPYSL2, DYNC1LI2,
E2F6, EBF2, EDAR, EFCAB14, EFR3B, EIF4EBP2, EML1, EPS8, ERBB3, EXOG, F2R, FAM149B1, FAM86C1P, FANCC, FBLN1, FBXO41, FES, FEV, FGFR3, FOLR2, FOXL1, FOXM1, FRS3, FSHB, FTH1P5,
FZD8, GABRA1, GABRG3, GGA3, GINS3, GIT2, GLG1, GPN3, GPR31, GPS1, GSTM1, GSTM5, GTF3C2, H1-0, H2AC13, HAND2, HGS, HGSNAT, HNRNPA3, HS6ST1, HSD17B14, HTR7P1, IGHG1, IL11, IPO7,
IPO9, JPT2, KAT8, KCNA5, KCNC4, KCTD2, KDM5B, KEL, KIAA0930, KIF5C, KIFC1, KLHDC3, KLK15, KLRK1, KMT5A, KSR1, LBX1, LCAT, LHX5, LILRB4, LINC00312, LINC01963, LMX1B, LOC220077, LOC80054,
LOXL2, LRCH1, LRRC20, LRRFIP2, MACROH2A1, MACROH2A2, MADD, MAPK14, MAPKAPK2, MBD3, MBOAT7, ME3, MED9, MFAP3, MIF, MPI, MREG, MRM2, MSI1, MTA2, MTHFR, MTNAP1, MTNR1B, MUC3A, MYCBP2,
MYD88, MYOC, NDUFS8, NECTIN1, NEUROD4, NIPSNAP1, NKAIN1, NPDC1, NRG1, NRP2, OPRL1, OR10C1, OR12D2, OR1F2P, OSBPL10, OSBPL7, OXA1L, P2RX2, PAGR1, PANX1, PARP1, PATZ1, PCBP2, PCNX2, PDE6G,
PDE7B, PDLIM7, PFN1, PIK3R3, PIWIL2, PLAC4, PLCB2, PLIN1, PLK3, PLXNA2, PORCN, POU6F1, PRRC2B, PSD4, PTK2, R3HCC1, RAB3D, RASA3, RASSF1, RASSF8, RECQL5, RFC5, RGS11, RNF40, RRM1,
RTCB, RUNX2, S100A13, S100A3, SAMD4A, SARDH, SCCPDH, SEC22A, SEMA4F, SFXN3, SHBG, SHMT1, SLC11A2, SLC16A4, SLC18A1, SLC35B1, SLC35E2A, SLC5A5, SLC7A8, SMG6, SNN, SNTB2, SOX4, SPHK2, SPSB3,
SSTR1, SSX5, STRA6, STRN, SV2B, SYT2, TAF5L, TCEAL4, TCTN3, TEX13B, TEX261, THEMIS2, TIA1, TM9SF3, TMEM109, TMEM121, TMF1, TNIK, TNS2, TOE1, TOLLIP, TOM1L2, TPP1, TPSG1, TRBV10-2,
TRMU, TRPC4AP, TSC1, TTC39A, TUBA1A, TXNRD1, TYMS, UBOX5, UBP1, UNC119B, WASHC3, WDR18, WDR33, YBX3, ZBTB7C, ZDHHC18, ZDHHC6, ZNF12, ZNF3, ZNF446, ZNF484, ZNF532, ZNF771, ZRSR2, ZWINT
